Gene list: piromidic acid-3335
Species: Homo sapiens
Database: Harmonizome dataset CMAP Signatures of Differentially Expressed Genes for Small Molecules
Set type: small molecule perturbation
Association: gene-small molecule associations by differential expression of gene following small molecule perturbation
Measurement: gene expression by microarray

Increased expression (98):
ZNF493, TH, ORAI2, CFAP410, HMOX1, CD70, PLCH1, SDS, RANBP3, GSTA3, GABRG3, PRB1, MAOB, PCBP3, SRSF7, CR1, RUNX1, SECTM1, ITGB3, DOCK6, PVR, FKBP10, CTSZ, MYT1, PMS2P3,
COL19A1, NEUROD4, EZR, GAD1, HAO2, WDR55, AUTS2, CDK14, WDR76, CNN1, EXOSC1, CNNM1, AKT2, LAMB4, LOC647070, BICDL1, MED25, SPOCK2, C1S, TESMIN, DGKG, NECTIN1, PAPOLG, CAMK4, PDE3B,
RFPL3, LATS1, STS, PSORS1C1, GPR3, NAA80, ITPR3, BTN3A1, ZNF816, MOCS1, SP1, GPC1, NR2F1, KCNK10, FRMD8, DOK4, TMEM63A, TSBP1, AFF1, NUP188, ELK3, ELL, CDH11, GRM1, TBX3,
RMND5A, JAG1, CYTH4, PDE9A, SAA3P, FGF18, SIRT5, NME5, RHEB, TRD, LPL, GM2A, PIM2, SAG, FZR1, BLTP1, ZNF41, ING1, RTCA, OXCT2, GNPTAB, PRKACG, SPRED2

Decreased expression (96):
APBB3 STARD3 TRPC4AP HOXA4 MTCP1 SLC9A8 FADS2 ANKRD36 C5AR2 PAIP2B TMEM183A FLJ22184 TENT5C GTF2F2 GPATCH2L PCDHB8 CDKN2AIP ETNK2 NLRX1 SLC47A1 TRPV6 LRP3 WDR33 TUBA3D EDAR
NOCT ZNF358 GMPR MCMBP IQSEC2 PRR4 USP6NL ERCC4 GNL3LP1 PIP5K1C CILK1 BCL9 MAP3K2 LINC03124 KLHL26 HIVEP3 SLC25A23 SEMA4A GMIP MSMB CRY2 TRPV1 FAM169A CYP4F12 KDM5C
THRB SEMA4D A1CF RPAP1 GTF3C5 SCUBE2 ZNF329 CCNK HOXC5 LOC729164 ZNF768 CDC42EP1 CPTP ENO3 TMA16 PLA2G15 TBC1D2 MYOZ3 PDE12 MINDY3 BATF PPP6R1 B3GALT4 RFTN1 MTRF1
STAG3L1 S100A2 EXOC6B ABCB7 TVP23B B3GNT3 ITPKB ENTREP1 KIAA0894 OAS3 ZBTB48 PLXNA3 ARHGDIB ACTL8 EFNA3 CAPN15 APLP1 ARMCX2 UBQLN4 ABCA12 SPIDR
